Ramipril-620 uM in DMSO-Rat-Primary rat hepatocytes-1d
Rattus norvegicus, Enrichr library DrugMatrix

Set type: genes differentially expressed in rat or human cells and tissues after a compound
Resource: https://ntp.niehs.nih.gov/drugmatrix/

Up-regulated or higher (262):
Tmem176a, Popdc2, Rpl23, Tars1, Gspt1, Smad5, Amhr2, Eif3g, Vdac3, Rpl12, Plekhb2, Rnase4, Slc35f5, Med21, Tm4sf4, Habp4, Baat, Oser1, Cdh1, Mrpl53, Fam111a, Gadd45a, Akr1c14, Spcs3, Psat1,
Eif2s1, Hcfc1r1, Mgat3, Pkdcc, Trim27, Gypc, Eef1b2, Tmem150a, Nupr1, Mgmt, Mgat4b, Rbis, Khk, Fkbp11, Chordc1, Chmp5, Tmem256, P4hb, LOC120101643, Magt1, Ndufaf8, Psmd13, Nop58, Cstb, Rtcb,
Cyp2c22, Ubqln1, Inhbe, Tceal8, Anapc11, Ngdn, Pgk1, Pnpla2, Rps8, Echdc2, HSD3B, Atp6v0b, Cyp2a2, Ibsp, Taldo1, Aldh3a2, S100a10, Trnt1, Emc2, Pold4, Apoa5, Ppdpf, Comt, Mrpl41, Rraga,
Eif5, Gstt3, Hrg, Anxa2, Mrpl30, Mrps5, Gstp1, Ube2j1, Zfp36l1, Fgb, Tgoln2, Canx, Tmed2, Pdcd6ip, Tacr1, Sar1b, Eif5b-ps1, Bud31, Cyp2c6, Hadhb, Esd, Ugdh, Banf1, Slc31a1, Cacybp,
Tep1, Klc1, Nr1h4, Depp1, Tmbim6, Timcc, Hspe1, Srd5a1, Maml3, Ppp1ca, Abhd2, Zmat2, Dohh, Cnn2, Faap24, Slc38a2, Slc39a10, Kdelr1, Pklr, Ccng1, Itih4, Rps15, RGD1565157, Dnase2b, Rps20,
Ap1ar, Clta, Rnps1, Fabp1, Psmb4, Cdo1, Rsl1d1, Pacc1, Xpo1, Rab5if, Mrps14, Ankrd13c, Atg12, Med10, Atp5mc1, Selenop, Suclg1, Lsm5, Ahcy, Itpa, Hnrnpk, Pah, Cyp2e1, Nme1, Eif3h,
Arl8b, Grhpr, Nop53, Glyatl2, Ttc1, Zc3h15-ps3, Cyp3a23-3a1, Ran, Mrps18b, Pnp, Nr1h3, Amfr, G0s2, Clu, Hspa5, Lcn2, Pdrg1, Tspan31, Cyp1a1, Cope, Eif2d, Rps5, Sdf2l1, Sertad1, Dnajc3,
Rcl1, Dnaja2, Kpna3, Hal, Manf, Psma5, Cnih4, Brk1, Smpd1, Btg2, Acvr2b, Cxcl1, Urm1, Ddx27, Rab11a, Mag, Fam32a, Nap1l4, Rps17, Creld2, C18h18orf32, Rpl32, Ldha, Rps11, Fmo5,
Akt2, Nptxr, Lrrc42, Tmem147, Rad23b, Churc1, Hmga2, Nme2, Ssna1, A2m, Psma6, Tnfrsf12a, Ppa1, Eef1g, Nsun2, Apoa2, Alb, Sars1, Immt, Psmd9, Tcp1, Enpp3, Mpp1, Cib1, Rpl35a,
Vmp1, Mrps23, Perp, Mrpl15, Pdcd6, Dnlz, Pelo, Mrps12, Uqcrh, Wfdc2, Cp, Stard10, Cth, Pabir1, Psmd4, Tmem14c, Tmed10, Stmn1, Pttg1ip, Nifk, Osgin1, Vps29, Gc, Psmb7, Ciao2a,
Rps7-ps20, Llph-ps1, Tmed9, Atp5mc3, Prps1, Micos10, Unc5a, Acaa2, Ifrd1, Kcna2, Naxd, RGD1561181

Down-regulated or lower (338):
Thada Klf6 Dpp4 Sox4 Rps19 Arl6 Mrpl28 Spp2 Cnn3 Bsg Plin3 Usp14 Emc10 Cpne3 Rnf128 Pdia5 Dynll1 Ndel1 Glod5 Cltc Ak3 Psmb9 Psme2 Sec61a2 Cyp26b1
Sert1 Dnpep Tmem50a Mif Cul3 Zfx Abcb6 Fhl2 Prdx4 Myadm Atp5pb Atp5f1a Cfi Sptbn1 Gnb1 Use1 Bzw1 Dynlt3 Mrpl42 Pkp2 Cops9 Akr7a3 Cd63 Sorbs2 Zeb1
Btbd2 Gbe1 Stau1 Serpina10 Gars1 Tubb5 Ca3 Agrn Tpm4 Fkbp1a Raly Adm Hnrnpm Prdx2 Nedd8 Atp6v1f Dusp7 C1qbp Nrep Hsd3b7 Mfge8 Tagln2 Slc39a4 Ybx3 Sft2d2
Arhgap8 Fndc3b Proc Dot1l Mxd4 Rarres2 Slc4a4 Ugt2b15 Dsp Ilk Hmgn1 Psmd11 Lhpp Polr1h Tram1 Cavin3 Hspa8 Jun Anp32a Serpina3n Rps3a Manba Cpd Mmp14 Bri3
Cybc1 Psmg1 Ppp1cc Ccdc47 Slc16a3 Plbd2 Timm8a1 Glmp Havcr1 Enpp1 Sod2 Tmed7 Slc12a7 Rpl29 Arpin Selenow Pigr Adam15 Pccb Rack1 Apoc1 Dstn Bcap31 Prdx1 Pnrc1
Ctsf Ubl3 Sertad2 Eml2 Anp32e Top1 Fam120a Plcg1 F10 Lsr Sod1 Gpx2 Pon1 Pgls Sfpq LOC100910973 Bnip3l Etf1 Apoe Atp6v1c1 Tmem205 Sh3bgr Asgr1 Phpt1 Hmgn3
Itm2c Macroh2a1 Serp1 Ppp3ca C1h11orf58 Cd1d1 Srrm2 Rbbp7 Nqo1 Tnni3 Pdia3 Btbd1 Fech Ddx42 Nfib Mfn1 Vtn Mrpl17 Rpl39 Dcakd Gpnmb Glul Rheb Csrp1 Urod
Bex3 Gda Ap2m1 Nlgn2 C17h6orf62-ps1 Ces1c P4ha2 Ppp2r1b Npc2 Adipor2 Map3k12 Pgap2 Atp6v1a Urah C2 Swi5 Ube2b RGD1564906 Rpl6 Fetub Ephx1 Cdc42 Tspan3 Hmox1 Bckdhb
Apcs Sdhb Eif3a Tjp1 Orm1 Tes Tle5 Nedd4 Tagln Minpp1 Pcbp1 Flna Sparc Cpb2 Mat2b Atp6ap2 Fcgrt Pdlim1 Slc40a1 Txndc15 Stap2 Acta1 Npm1 Bach1 Pecr
Col18a1 Fth1 Cdv3l1 Rbp1 Ninj1 Armcx3 Serpinb9 Cxxc5 Rps10 S100a16 Lamp2 Xpo7 Hexa Pitrm1 Il6st Rab6a Cnp Pon2 Slc25a3 Pts LOC100125365 Ndufa5 Nipsnap3a Rhoc Egln1
Tpt1 Mtarc2 Paics Akr1a1 Pck1 Maob Hp Apoa1 Mrfap1 Gstm1 Gsta3 Hao2 Ptgr1 Crb3 Tgm2 Adtrp Cdc50a Tsc22d4 Apoo Atp5po Wbp2 Vps72 Psmc1 Col4a1 Epcam Gsta2
Psma4 Acsl4 Cbfb Map2k1 Pawr Eif4g2 Psme1 Vegfa Cav1 Hnrnpa1 Ythdf3 Hacd2 Ttyh3 Lurap1l Gdi2 Dst Lypla2 Babam1 Cyp1a2 Atp1b1 Xylb Tsn Ddx6 Snx5 Nnt
Slc22a18 Creg1 Rpsa Rnf10 Tceal9 Psmc2 Wdr13 Pdlim5 Stt3b Atp5mc2 Anxa5 Wdr1 Calm2 Ldhal1 Puf60 Pgam1 Hprt1 Fat1 Pitpnb Naxe Reln Acta2 Pgap6 Armc10 Cxcl9
Lman1 Eri1 Cox7b Akt1 Hikeshi C9 Dync1li2 Cfl1 Marcksl1 Ctsc Palm2akap2 Nipsnap1
